# BRD-K04147413

Organism: Homo sapiens
Source: Harmonizome dataset LINCS L1000 CMAP Chemical Perturbation Consensus Signatures
Set type: small molecule perturbation
Association: gene-small molecule associations by differential expression of gene following small molecule perturbation
Measurement: gene expression by L1000 assay

Increased expression (200):
GNA14, MSH3, CASD1, LOC730101, MAN1A2, RGN, PAM, TOX, STX6, ALDH6A1, MAN2A1, PJA2, NAV2, RAP1A, SNTB1, RPS10, SEM1, TAF9, DELE1, PEX1, CLIP1, KLHL3, MCCC2, NMRK1, TRDMT1,
UBR2, NAA35, TNFAIP1, FAIM, SF3B1, LRRC8B, PPP2CA, RAB3GAP2, EXTL2, ARMCX2, FBXO28, TMED7, UBE3B, SNX7, FERMT2, ITGA1, ADAM23, MTREX, SLC39A6, NFASC, GRAMD2B, RAB28, LUM, OTC, ICAM1,
ATP10D, EDEM3, OGT, CLIC2, BCLAF1, ERAP1, FZD7, JCHAIN, ANKS1A, PCF11, ZEB1, NF1, UBE2G1, SEC63, TBCE, RWDD3, ZBTB1, FBXW2, CD164, SIRT4, POGK, GOLGA5, RO60, FKTN, NAT2,
SUPT7L, PTPRC, MATR3, SPRY2, PIBF1, GNPAT, KRT38, SERINC1, SREK1, COL4A1, EXOC2, MCFD2, CHD9, SULT2A1, SLC30A5, CD69, DDX5, RBMS3, ITGA4, ZNF614, WDR19, APOBEC3B, TMEM131L, SPIN1, ITGAV,
LY96, WDR59, FLOT1, LMAN1, DENND4A, TAF7, BCAS2, ENPP4, SENP6, AGTPBP1, PCDH17, HADHB, NEK1, PIK3CA, STK38L, PPFIA4, RPS18, KCTD3, TBCB, BLTP3B, PAFAH1B1, FGF14, RPS23, NECAP1, SLC4A7,
OLFML2A, CEP83, NREP, ARMCX1, GPATCH2L, ATP2A2, DPYD, UBE2K, MRPS30, SLC12A2, ZDHHC17, P2RX7, CDH11, DCHS1, TFB2M, PHACTR1, FNBP1, AMT, TAAR3P, LRCH1, COMMD3, F8, PRKCQ, NTRK2, PRP4K,
HMGN5, ENDOD1, RPL6, KCTD20, ARID4B, LMBRD1, GIMAP6, SLC10A1, MED17, SLIT2, CDK14, HIPK1, CXCL10, UNC93A, FANCL, PNISR, EFHD1, TPST2, DUSP6, CXCL9, AZGP1P1, ANKRD49, ACYP2, CXCR4, CAPN7,
PGM3, DICER1, PIP4K2A, SH3BGRL, RAP2C, RCBTB2, MARK1, TJP2, ABITRAM, RBM39, IKZF5, DVL3, TRIM22, PLPP3, ITPR1, CD3D, ANKRA2, WDFY3, PIK3C3, NUP153, ZNF141, CDKL1, ANK2, ARMCX3, TNIK

Decreased expression (370):
RECQL4, GNAI2, SNAPC2, POLD2, MZT2A, NME1, MTCH2, CSK, ARF5, ZNF205, ATP5F1E, SLC2A8, GPS1, POLM, TUT1, PSMD13, POU2F2, CIRBP, CDK5RAP1, RASSF7, ELOVL1, APEH, BCORL1, NDUFA3, MAGEB2,
ADPGK, ATAD3A, NECAB3, HOXD9, CHAF1B, AP2S1, CRYBB2P1, RANBP3, TNFRSF1A, PRDM12, IFNB1, IMPDH2, CLN6, ZNF446, TEDC2, OSGIN1, KCTD17, TUBA3D, FGFR3, CNP, SHARPIN, ALOX12, CEP131, TRMU, CCDC57,
ZC3H3, BLMH, CPSF1, POLR2L, ALOX15B, TRAPPC9, SPAM1, SNF8, UBN1, NF2, COX5A, INTS1, RAB5IF, PRSS22, MYDGF, SLC52A2, CIC, GFUS, LBR, UBE2S, AIPL1, NAP1L4, CXCR3, MBD3, SLC16A3,
NUDT1, C1orf35, B4GALT2, RNF126, ALPG, MCM7, GIT1, DDRGK1, NOP56, OXCT2, CHMP4A, TCAP, FAM174C, MASP1, NKIRAS2, XRCC3, SLC22A14, SFMBT1, ACTL7A, ZPBP, CASZ1, S1PR4, MOSPD3, PEX10, TMED3,
NCAPH2, FAM90A1, CHRNB2, OPLAH, ZMIZ2, GRK1, UBOX5, H2AC25, ARPC1B, TOMM40, GALE, NOC4L, ANXA11, KIR2DS4, FKBP6, POLR2E, PSMC1, THAP3, HNF1B, NKX2-5, RASAL1, ADRM1, OBP2A, PTDSS2, COASY,
FURIN, SLC25A10, FAM153A, ZNF696, RRP9, FOXJ2, CHMP1A, PHLDA3, BUD23, BICDL1, PGAP2, BCL2L1, MRM2, GSS, NDUFS6, ADGRF1, MED9, RHBDD3, CYB561D2, APRT, TRAF2, ZSCAN2, DDX4, TAAR5, SETDB1,
CDC45, RNF43, DPEP3, E2F1, ANGPTL4, BOP1, LIG1, TEX264, TALDO1, ELP5, AURKB, IKBKG, EIF3B, KIF25, RBM38, SIL1, ESPL1, SSTR4, EBNA1BP2, TFPT, MMP17, CENPX, PPDPF, P3H1, VPS9D1,
PRSS50, EML3, CD151, TRAPPC2L, MAFG, RECQL5, RPL36, GPAA1, LRCH4, CYB5R3, SLC7A4, U2AF1, TWF2, RPS9, CACNA1G, TSKS, SGTA, ZNF3, RALY, EMX1, CCR8, PNPLA2, HOXD11, H2AC14, TPSAB1,
POLE, ELF3, CBX8, TUBGCP2, TGFBI, FASTKD4, POLDIP2, LSR, ZMAT5, TGM3, GFM1, DNAAF1, PSPN, HSPBP1, GP9, PICK1, GAPDHS, NFYC, WIPI2, SCRIB, COL17A1, ATP5F1D, PRPF19, GCAT, ZNF771,
NUP188, ATOX1, SHCBP1L, TMEM40, YIPF2, OAZ2, PPP6R1, PGK2, CFD, LY6E, ATP6V1F, KDM5C, CIB2, TPH1, PDXK, RRP7A, TXNRD2, SSNA1, ACP2, CRYBB2, SEC11A, EEF1D, ATP6V0B, CTNNBL1, AKAP3,
TAOK1, PDPK1, SPR, MDH2, TRAIP, UCKL1, CDT1, GRIK4, PRR34, TSSC4, NSG1, CEACAM3, JPT1, PAFAH1B3, PRSS21, PSMA7, FUT2, MAPK11, TSPAN1, AURKAIP1, THOC5, MRPL12, SIRT6, STIMATE, SCAMP2,
PHLDB1, LCN1, POP7, DUS1L, PTPN18, SLC25A22, ZNF358, ZFP36L1, NUDCD3, RETREG3, LOXL3, CTDSPL, SLC16A8, EPN1, NUDT18, PRDX6, TBCD, XYLT2, ZFYVE9, TMED9, VTI1B, SLC6A11, CCDC9, PA2G4, DOK3,
P3H4, CDC34, FGF21, POLR2J, ALG12, CNPY4, WDR62, RAD54B, GFER, OGFR, TXNL4A, DYNLRB1, CD320, ERCC1, CPNE7, AVP, GJA3, CRAT, CARS2, OR7C2, TJP3, TCOF1, CAMK1, H4C7, RRP1,
GUCY2D, ZNF384, GID8, B4GALNT1, HMX1, CXCL3, H1-0, NENF, NADK, CARM1, PRDM8, CLDN15, ASF1B, LGSN, SNRPD3, TSEN34, HAUS7, SECTM1, ASIC2, VPS4A, NXPH3, PTBP1, INF2, ACTR5, TECR,
KMT2D, NBR2, CST3, CCNF, TCL1A, TMEM222, PKP3, PARP16, THOP1, DNAJB12, PTGES2, TMSB10, COMMD4, NPM3, ESR2, POLL, REEP4, EMC9, ABCB8, NLRX1
